# SST

Organism: Homo sapiens
Source: Harmonizome dataset LINCS L1000 CMAP CRISPR Knockout Consensus Signatures
Set type: gene perturbation
Association: gene-gene associations by differential expression of gene A following perturbation of gene B
Measurement: gene expression by L1000 assay

somatostatin. The hormone somatostatin has active 14 aa and 28 aa forms that are produced by alternate cleavage of the single preproprotein encoded by this gene. Somatostatin is expressed throughout the body and inhibits the release of numerous secondary hormones by binding to high-affinity G-protein-coupled somatostatin receptors. This hormone is an important regulator of the endocrine system through its interactions with pituitary growth hormone, thyroid stimulating hormone, and most hormones of the gastrointestinal tract. Somatostatin also affects rates of neurotransmission in the central nervous system and proliferation of both normal and tumorigenic cells. [provided by RefSeq, Jul 2008] (NCBI Entrez Gene Database, 6750)

Increased expression (249):
HPGD, TSPAN13, SELENOP, TLCD3A, CEACAM6, LTBP1, TXNDC9, PHACTR2, PRDX2, CPA3, CDCA4, FXYD3, AKR1C3, IMPA2, TGFBI, ADI1, DAAM1, S100P, HBB, PLPP3, HNMT, MAN2A1, CLC, TPSAB1, ASF1A,
HILPDA, EMX2, HBD, PLBD1, GPC4, NUSAP1, SLC16A1, FZD5, CA2, CYB5A, NFATC3, DNAJA3, S100A9, DCK, SLC26A2, TNFAIP8, SH3YL1, NPTN, GALNT12, COL4A5, LYPLA1, CADM1, SDC2, CTSH, FCER1A,
TGFBR3, SFTPC, IRF8, ENO2, GPR37, CITED2, RNASE1, CEBPA, ALDH1A2, DUT, RPS4Y1, EIF1AY, APLP2, SRSF1, BANK1, PDGFC, KANK1, KDM5D, RAB23, TBX2, DLGAP5, RAB11FIP2, GSE1, ADH1B, RAB38,
MCM6, FRS2, ATP2B4, S100A12, MPC2, PTER, ENPP2, BEX1, SIDT1, CNOT8, SLC6A8, ALDH5A1, FBXL5, P2RY14, TSPAN6, PGC, LPCAT1, MOXD1, CEACAM8, GCA, DEFA4, PSIP1, IGFBP5, CUX1, TOX3,
MTCL1, CDS1, AGR2, FKBP1B, GNAQ, YME1L1, CHKB, GSTT1, RNF128, MINDY1, RNF130, FGR, AUTS2, ACKR3, SELENBP1, MYCL, RAB25, PLN, CPVL, LYZ, PPP1R3C, PJA2, CNPY3, EXPH5, SKIC8,
PTPN22, RAB32, REL, ARL5A, SFTPA2, NNT, LGR5, CDKN3, FGFR3, PRKCB, SLC30A1, ECHDC2, PRC1, PPP4R3A, PMS1, MAPK13, MRTFB, EPHB2, CD164, HOPX, PAPSS1, STAM, FBLN1, MS4A3, EGLN3,
CNTNAP2, ME2, GATM, PADI3, ARPC5, ENPP4, GCLC, PTPN4, USP7, RRM2, BCL11B, DCLRE1C, PAICS, SRP9, F13A1, ZNF518A, PIP5K1B, DCPH1, FAM3C, PPA2, NME4, SPINK5, FRYL, NMD3, MCOLN1,
P4HB, ELOVL4, KIF5B, KRT1, PURA, CD36, DCUN1D4, GJA1, PCP4, ACAP2, TMEM45A, KDELR2, SPINK1, CXADR, KRT2, ITGB3BP, GNA14, PPP3CB, IDH3A, SCP2, ECHDC1, TMEM260, MAD2L1, LPXN, CLCA1,
NREP, LMO3, TIA1, VRK1, GUSBP3, KCNJ15, CEMIP, CENPU, DLG1, MREG, CHD9, RSL24D1, SFTPD, SCGB1A1, RHOBTB3, TMEM126B, FUCA1, NEK7, LEF1, PHIP, RNASE2, ANKRD49, PDCD10, RASA1, FMO5,
INSM1, MAOA, TM7SF2, AMACR, TMEM131, SUB1, SEPTIN10, UXS1, GET1, SCAF11, ABHD6, ARG1, CST3, HACD3, SATB2, ASXL2, CDK2AP1, CDC42EP4, ZDHHC17, RNASE3, B3GALNT1, PLOD2, ABHD17B, PCLAF

Decreased expression (248):
HSPA1A, KRT14, PEG10, HMGCS1, SGK1, TM4SF1, MAGEA3, SGCE, HEY1, VNN1, RB1, PLK2, DLK1, KLK10, EFNA1, THBS2, NFKBIE, KRT5, TNFAIP3, VTCN1, SYNM, SH3TC1, HOXC6, SOX10, BHLHE41,
IKBKE, MT1X, GPRC5B, SUPV3L1, MAGEA12, GBP2, PLAAT4, MUC16, ARHGDIB, GABRP, C3, CRP, HMOX1, IER5, NNMT, CPNE1, EIF5A, KRT15, SLPI, MTUS1, AEBP1, AKT3, MAOB, RCBTB2, ELK3,
BGN, DCX, GNAS, MT2A, CILP, TFPI2, PIP, HSPA6, CX3CL1, NTRK2, ARHGAP29, IGF2BP3, TAPBP, PDGFRA, PLAAT3, NEAT1, XPO7, CSGALNACT1, CCN2, PRKCA, PLK1, ICAM2, ALDH1A1, SCAND1, LIMCH1,
NPTX2, DNAJB1, PABPC4, CLDN10, NFIB, MT1HL1, ARMCX6, TMPRSS4, RRAS2, KLK11, DEFB1, ZBED2, TIMP1, EEF1D, FXYD5, VPS37B, COL11A1, PPIB, PLPP2, ARMCX1, CYTL1, MIA, UCHL1, TNFRSF10B, MXRA5,
L1CAM, NUDC, KCNJ16, NAV2, NID2, UPP1, PELI1, COL10A1, FN1, TSPO, GIMAP6, CLU, MT1H, KRT7, CLEC11A, S100A11, NRIP3, PHLDA1, ZFHX4, KLF2, ALB, ERG, ELF3, PPP1R16B, MAFB,
SMAD3, PNMA8A, PSMB8, KLF6, PDCD4, MLF1, SNAP25, BAMBI, RARRES1, ANGPT2, MPZL1, GAS1, PSMD2, KRT18, FRMD4B, GADD45A, ISG20, RIN2, F3, HSPB1, APH1A, CHP1, SERPINB6, RELN, CLDN5,
LCN2, TAP1, NINJ1, CNTN1, LSM5, LPIN1, POU2AF1, PFKFB3, GPR17, TDO2, COLEC11, ABLIM1, PARP12, OSBPL1A, FOSB, SCRIB, NPY, TUBB2B, SRGN, IGFBP1, MT1F, LY75, MT1G, RAB29, MAL,
GRAMD1C, TOMM34, DEPP1, C9, NEFM, KIF1A, PUF60, JUP, MT1E, WDTC1, P2RX5, CARD10, THBS4, STS, SLC2A5, PROM1, ZNF185, BBOX1, CX3CR1, CXCL8, XPNPEP1, TXLNA, GABARAPL1, PKN1, SARAF,
SLC43A3, LINC00623, SCN3A, ATF3, FXR1, CFB, TRIM29, TNNT1, MAGED2, CIRBP, LGALS1, DPYSL3, TAC1, NLRP2, COL9A3, AHNAK, KLK6, MCL1, COL16A1, GNA11, ABCG2, ACP2, NEU1, HSPH1, CDV3,
COL3A1, PLXNC1, IQCK, SQSTM1, MKNK2, EIF3F, PDE4B, BAG3, TNIP1, CYP27B1, DNAJB4, IGF2BP2, MOK, BCL3, VDAC2, FMO1, CDKN2A, RRAD, SLC12A2, RGS1, EIF3G, CDKN1A, PTGER2

Link: https://ncbi.nlm.nih.gov/gene/6750
